Screen: Increased/decreased drug resistance in 4292  KRASG12D/p53R172H, salirasib (Farnesyl Thiosalicylic Acid) 100.0 µM
Species: Mus musculus
Database: BioGRID ORCS
Description: KO of hit genes with a negative beta score causes decreased proliferation in the presence of FTS, KO of hit genes with a positive beta score causes increased proliferation in the presence of FTS
Cells: 4292  KRASG12D/p53R172H (Pancreatic Ductal Adenocarcinoma Cell Line)
Setup: Drug Exposure, 12 Days, salirasib (Farnesyl Thiosalicylic Acid) 100.0 µM
Phenotype: response to chemicals
Library: Brie (mouse) (CRISPRn, knockout, Cas9)
Format: Pool, negative selection
Genes scored: 19674
Analysis: MaGeCK
Hit criterion: Score.3 (FDR) < 0.05
Study: Du R (2021), PMID 33676427

Hits (1943):
Kdsr, Keap1, Ube2g2, Sepsecs, Faf2, Acsl4, Ndufa1, Ogdh, Eefsec, Tsc2, Syvn1, Eif4g2, Ndufs2, Pcbp2, Tsc1, Bcl2l1, Ndufs1, Dld, Dmac1, Ndufb9, Got2, Rtn4ip1, Dlst, Ndufa3, Ndufa8,
Ndufv2, Ndufb8, Sel1l, Isca1, Aup1, Ndufa13, Cul5, Cul3, Sephs2, Cdc50a, Ndufb11, Nprl3, Rab7, Sptlc2, Ube2m, Lias, Tmed2, Ube2f, Ecsit, Ndufa2, Ndufaf1, Tmed10, Tmem126b, Urod, Ndufa6,
Pgrmc2, Txnrd1, Ndufc2, Acsl3, Mgat1, Pstk, Nprl2, Ndufb2, Derl2, Ndufb6, Opa1, Ndufc1, Ndufb4, Snrnp35, Ndufa5, Isca2, Acaca, Bcl2, Golt1b, Pik3r4, Arih1, Rnf7, Pole2, Ankrd52, Vps29,
Mcl1, Smim26, Depdc5, Uqcr10, Alg5, Paxip1, Elob, Ndufb7, Kmt2d, Ndufs7, Kif23, Cox17, Ints15, Mau2, Usp8, Ints13, Sdhb, Puf60, Stag2, Alg1, Acad9, Uqcrfs1, Ndufb10, Pkmyt1, Sdha,
Vps52, Nfyc, Smg9, Uqcrq, Vps18, Washc4, Sptlc1, Cept1, Pmm2, Atp5mk, Ppm1f, Iba57, Ndufs5, Vps11, Slc35a2, Bap1, Wsb2, Sod2, Ints14, Klf6, Chchd1, Slc25a19, Egfr, Marchf5, Pcyt1a,
Usp34, Prrc2c, Pcyt2, Fh1, Ddb1, Snrpb, Ints10, Rpa1, Gbf1, Naa30, Tfap4, Alg3, Ilk, Sdhd, Alg9, Afg3l2, Wee1, Cnbp, Preb, Ndufb5, Stip1, Fitm2, Vps16, Pdap1, Cdc23,
Cox6b1, Smg8, Commd6, Mon2, Arih2, Med21, Upf1, Cox11, Sirt6, Kctd5, Cdx2, Gnas, Foxred1, Tiparp, Ndufa11, Cdc42, Ndufaf2, Dpm1, Ppp6c, Ndufb3, Esrra, Ufd1, Yae1d1, Sdhc, Naa35,
Jtb, Washc1, Commd8, Arf1, Eef1g, Zfp217, E2f8, Zfp281, Srebf1, Srsf5, Ndc80, Ptpn23, Vps33a, Lipt1, Sptssa, Cbfb, Ago2, Cog7, Ndufs8, Cops9, Akt1s1, Anapc11, Uqcrb, Lipt2, Klhl20,
Atxn7l3, Sarnp, Srsf1, Grk6, Cox5b, Ctdspl2, Rbm14, Alg10, Sfpq, Mrps18a, Rfc4, Srp72, Ndufaf7, Ets2, Ccz1, Pmvk, Dhx36, Ndufaf4, Cnot1, Cox7b, Rps9, Casc3, Smg1, Mrpl44, Ndufs6,
H2bc12, Traf3, Dpm2, Pagr1a, Cnep1r1, Ubiad1, Sec22b, Commd3, Prrc2a, Atp5me, Mpdu1, Supt20, Tsc22d2, Daxx, Ppp2r3c, Cnot11, Txndc17, Timmdc1, Ccdc22, Rbm39, Cmip, Lrpprc, Hsp90ab1, Ndufs3, Ubtf,
Ahctf1, Szt2, Washc5, Cebpb, Osbpl8, Zfp36l2, Chordc1, Cox6c, Bcap31, Rarg, Pi4kb, Cyc1, Dyrk1a, Trappc13, Eloc, Ubr2, Sec63, Kics2, Brap, Cdk5, Ube2j1, Ptchd4, Mia2, Vps26c, Ndufaf8,
Hgs, Erbb2, Ddx41, Btbd7, Commd4, Senp1, Dmac2, Cars2, Ylpm1, Btbd35f18, Dad1, Eif5b, Dusp10, Fdx1, Ptges3, Timm23, Ncoa6, Zic2, Slf2, Agps, Cap2, Stk35, Zfp148, Skint7, Rfc3,
Dynll1, Tmem69, Lsm1, Crebbp, Tk1, Hexim1, Tfg, Fus, Tmem259, Blzf1, Vps35l, Plekhh3, Acin1, Pex5, Bhlhe40, Srsf11, Shc1, Vps35, Clk3, Ccdc93, Rtn4, Kctd10, Washc3, 2310011J03Rik, Camsap2,
Chmp5, Or8k17, Ankle2, Senp3, Klhl42, Ppp1cb, Vps51, Mrpl45, Mrpl40, Rras2, Dcun1d1, Akap14, Uqcrc1, Lim2, Carnmt1, Ndufaf5, Slc7a11, Iqgap1, Klc1, Cert1, Dnaja1, Pex3, Sys1, Polr2a, Foxp1,
Slc25a1, Safb, Cks1b, Col8a1, Dusp28, Cog5, Fibp, Tbc1d10b, Abhd16a, Snx17, Cog6, Fgfr1, Rad21, Bcor, Stub1, Cnot2, Cenpn, Pak2, Serac1, Pik3c3, Commd5, Zfp598, Chd2, Vim, Gimap6,
Atp5po, Erh, Selenoo, Hsd17b12, Kcne2, Mapk3, Gpkow, Asb6, Or2a52, Lsm7, Ss18l2, Mrpl23, Il2rb, Mprip, Supt5, Krt27, Ice2, Sec31a, Fgf3, Alg12, Samd1, Ash2l, Morc3, Krtap6-7, Pex10,
Carhsp1, Nup133, Nme6, Fastkd1, Ube4b, Mgat2, Kdm2a, Dgkq, Atrx, Anapc7, Uqcr11, Dgkd, Iglon5, Ambra1, Rpap2, Tada2b, Pcnx4, Ppt2, Dzip3, Dbr1, Or13a17, Ptov1, Rictor, Tagln2, Setx,
Cnot10, Naa80, Armh3, Morf4l2, Nr1h2, Hsd17b4, Ncor1, Lbhd2, Rnf145, Coq2, Ndufa10, Naa38, Or2l13b, Alg8, Prr19, Emc3, Thra, Bcorl1, Ost4, Setd4, Bmal1, Zfp395, Pnn, Smg6, Tspo,
Zfx, Mad2l1, Itfg2, Cpsf2, 2310061I04Rik, Spop, Bmpr1a, Mrpl17, Traf2, Wnk3, Ier5, Mrps25, Smim10l1, Fbxl6, Psmc3, Edem2, Stau2, Hif1a, Or51a43, Atrip, Pex1, Tspyl1, B3gnt2, P2rx2, Krtap6-3,
Map6d1, Sema5a, Ube2n, Taf12, Serpinb3c, Atp6ap1, Dmrt1, Vezf1, Rnf185, Sp140l2, Cflar, Zfp644, Or6c212, Zfp607a, Ppp5c, Lrrc45, Prpf18, Ptprj, Hnrnpc, Pbx4, Sfxn2, Dbf4, Pfdn2, Zfp456, Clec4a1,
Vmn1r219, Zbtb11, Taf13, Dtymk, Cpeb4, E4f1, Usp5, Tbp, Krtap12-22, Ciao3, Krt35, Psma2, Cdh2, Stx8, Etv6, Cds2, Utp23, Tomm70a, Klf3, Cyp2c66, Rest, Cebpz, Bbc3, Igf2, Bak1,
Rere, Ccdc12, Zfp980, Stk17b, Cops8, Phldb3, Ankhd1, Tln1, Ppp3r1, Sox15, Znrf3, Blm, Exoc7, Dcaf7, Mcm8, Brd9, Ppp1r36, Mipep, Otub2, Arl6ip1, H4c1, Pparg, Gm10665, Coa8, Cep55,
Vmn1r203, Utp11, Amn1, Sbno2, Rnf41, Tfam, Ankrd11, Parg, Atp6v1h, Tspyl4, Cdv3, Kif17, Fryl, Thap11, Tmem209, Cd300ld5, Krt76, Vmn1r79, Spink10, Ddx3x, Enah, Pramel6, Ccdc43, Utp6, Tiprl,
Rangap1, Mad1l1, Tmem70, Zim1, Slc25a37, Xpnpep1, Sirpb1a, Pdcl, Tpx2, Gtf2h3, Donson, U2af1, Cnp, Eif1ad19, Dut, Thoc7, Srrm1, Slbp, Taf6, Or5b122, Zfp982, Mrps11, Ctps1, Dynlt1f, Mettl25b,
Rtcb, Jade1, Rpia, Pelp1, Selplg, Rps6kb1, Elp4, Uba1y, Gpr65, Krtap5-20, Ddx31, Pik3r1, Necab1, Ncdn, Taf1b, Rab1a, Zmat2, Trio, Srsf2, Rap1gds1, Cttnbp2nl, Clp1, H3f3a, Cd2bp2, Rbm24,
Taf7, Ccnd1, Kif2a, Polr3g, Zfta, Crip2, Gm14322, Sox9, Thoc2, Psmd7, H3c11, Cryba1, Fars2, Zfp182, Clnk, Maea, Tsen54, Mideas, Naa50, Gid4, Zfp655, Rasa1, Vmn1r257, Taf1d, Ppfibp1,
Cdc37, 5730507C01Rik, Aatf, Cdk12, Ssr3, Diaph1, Dync1h1, Atic, Brd2, Hells, Ptp4a1, Med11, Actr2, Or1a1, Cdc123, Rrp36, Mtmr6, Cops2, Borcs5, Noa1, Dpp4, Vsx2, Tsr3, Luc7l, Psmg4,
Spty2d1, Abca6, Afap1l2, Zfp933, Psmd14, Slc25a14, Wfdc11, Fbxo38, Ucn2, Prkag1, Sin3b, Rad51d, Hnrnpf, Clcnkb, Cpt2, Cdk8, Nlrp4f, Dctn1, Mup8, Crk, Pcnp, Mrpl30, Ganc, Gmps, Nsun2,
Klf10, Pou2f1, Mtg1, Smarcd1, Traip, Clspn, Lamtor4, Grpel2, Lrrn4cl, Morf4l1, Fau, H2bc27, Vma12, Gm5891, Raver1, Eloa, Mettl16, Mat2a, Bclaf1, Tomm22, Cenpk, Bub3, Prelid1, Mtch1, Or52ab2,
Or6c210, Bod1, Eif3f, Cnot9, Arpp19, Tfdp1, Vmn1r77, Rock1, Kif18b, Or4c112, Vmn1r63, Gtse1, Shroom4, Vmn2r38, Dennd6a, Mup18, 5430401F13Rik, Vmn2r48, Tacc3, Ctnna1, P2rx1, Jak1, Exoc2, Mrgpra1, Usp39,
Nol12, Strn3, Otud5, Ptp4a2, Pttg1, Lipa, Qrsl1, Stard7, Uchl5, Atm, Imp3, Or5ak25, Rheb, Ppp1ca, Haus3, Ubb, Thap12, Mtmr9, Polr1f, Chp1, Yju2b, Rpp38, Psmb7, Slc39a6, Ehbp1,
Irf2bp2, Zfp997, H2ac19, Ankrd28, Hapstr1, Smndc1, Htt, Btbd35f16, Zfp1009, Zfp526, Psmd3, Dda1, Or4k15, Defa30, Usp15, Prkd3, Psg23, Fubp3, Wac, Pgls, Trnt1, Heatr6, Dnajc2, Prkar1a, Sinhcaf,
Mcm4, Prkrip1, Ddx6, Ube2e1, Ik, Npnt, Ap2m1, Vmn2r37, Nsd3, Siva1, Ubr4, Cenpo, Vmn1r114, Cog3, Usp30, Smpd4, Retreg3, Ctdsp1, Rnmt, Spata31e3, Nrde2, Eif2s3x, Crls1, Mep1b, Smpd1,
Cdhr2, Ing3, Sco1, Eif4e2, Fbxo11, Sdad1, H2ac10, Fto, Xrcc2, Fnta, Tsen15, Ints3, Psmd2, Tnfsf14, Ms4a6b, Lin54, Pfdn6, Msantd5f7, Sf3a3, Cstf1, Cpb1, Potefam3e, Skp1, Flii, Vmn1r183,
Nucleolin, Ddx5, Pfkl, 2410004B18Rik, Zfp781b, Srp19, Ap1s1, Fdx2, Slc7a1, Mrpl28, Psmb5, Bcar1, Gm10778, Prpf31, Or3a1c, Eif4a1, Wtap, Plaa, Pabpn1, Gns, Lsm4, Prl2c3, Stx4a, Ccnf, Slf1,
Fam89b, Lsm3, Anapc10, Epc2, Chd7, Rplp0, Igsf10, Fbrs, Gpatch4, Slu7, Vmn2r32, Tcea1, Cdc40, Mfap1a, Rbis, Tubg1, Neurl1b, Gm5169, Snrpe, Dhx35, Abraxas1, Vmn2r-ps158, Gpatch1, Mrps15, Sap130,
Krtap10-34, Vmn1r201, Rbmxl1, Ddx46, Srsf3, Lcn4, Rnf20, Ing5, Nabp1, Vmn2r31, Idi2, Gm14308, Smad3, Gtf3a, Taf1c, Mcm10, Zfp992, Numa1, Exoc8, Cdc26, Atpaf2, Pola1, Atp6v1f, Tbpl1, Hmgxb3,
Trpm7, Rbm33, Eif3m, Amd1, Chmp2a, Psmd13, Onecut1, Map3k20, Ddi2, Psma1, Gid8, Gon7, Adh7, Nolc1, Tcstv3, Atp6v0d1, Abhd6, Get4, Mrc1, Fbxw11, Lage3, Med8, Wbp1, Ctnnbip1, Gabpa,
Pomp, Creb1, Rtf1, Ilf2, Fbxo47, Top1, Rpp30, Ccdc137, Psma3, Cenpe, Cenatac, Rbm12, Tfb2m, Pbrm1, Polr1g, Kdm5c, Rabggta, Vmn2r97, Racgap1, Mphosph6, Ebna1bp2, Qars1, Palb2, Polr1d, Lims1,
Lamtor2, Vmn1r148, Dph7, Tbrg4, Rnaseh2a, Cenpq, Sub1, Map2k6, Npm1, Rpl38, Sec61a1, Smc1a, Ptpa, Elf4, Gabpb1, Pfas, Pdpk1, Slc25a46, Gm5458, Tgif1, Rps2, Ubl5, Pelo, Plekhg3, Polr2h,
Yars2, Mmgt2, Trmt6, Dnajc5, Rpp14, Potefam3b, Tsfm, Dctn2, Ankrd13b, Rwdd1, Ddx49, Pds5b, Vmn1r238, Spin1, Ddx1, Cct5, Tomm7, Dpf2, Sf3b5, Nol7, Cnot3, Psd3, Tefm, Snrnp40, Nop14,
Fastkd5, Gata6, Rad54l2, Map2k3, Gfer, Xrcc3, Cbx3, Arcn1, Gm3488, C1qbp, Nup153, Efl1, Ddx54, Nup50, Ppp4r3a, Gtf2h4, Gtf2e1, Rbm28, Or1d2, Chuk, Capzb, Utp18, Aldoa, Nvl, Nusap1,
Hipk1, Ctdp1, Pmpcb, Pin1, Mesd, Aip, Myo19, Dctn5, Cic, Exosc2, Denr, Vars2, Rpf2, Uspl1, Dctn4, Smarcb1, Bptf, Copz1, Noc3l, Drg2, Timm44, Ipo5, Psme3, Zfp85, Cript,
Rnf2, Lars1, Heatr3, Vbp1, Rtraf, Adipor1, Gm3558, H4c9, Snip1, Sco2, Tafazzin, Lmna, Rbx1, Pole, Wbp4, Mga, Gm10408, Cerk, Gnb1l, Stil, Zfp932, Ahr, Lrr1, H2bc9, Spata31e4,
Map4k4, Fnbp4, Afg2a, Slc30a9, Mtmr2, Snupn, Rad9a, Kcmf1, Srsf7, Ccdc51, Orc4, Serf2, Atp2b1, Kpna2, Ykt6, Cdc20, Dck, Kdm8, Coa6, Bard1, Larp4, Arl2, Mettl1, Papola, Iars2,
Hspd1, Tra2a, Nup54, Gm10406, Aars1, Wdr1, Zcrb1, Or51f2, Brd8, Zswim7, Mrtfb, Brf2, Mcat, H4c3, Eif1ad7, Adrm1, Psmc5, Mllt1, Gm5795, Kif2c, H3c4, Rbm8a, Rpl37, Prpf6, Vmn1r2,
Dap3, Ssu72, Psg19, Ncf2, Ranbp1, Lamtor3, Plrg1, Nup205, Hspa14, Romo1, Snrnp200, Cdk11b, Cul4b, Vma22, Zfp931, Ccna2, Net1, Rint1, Tti2, Clasrp, Mrrf, Snrpg, H2ac12, Cdkn1a, Nhlrc2,
Nsl1, Ect2, Rhoa, Rps15, Vmn1r3, Slc7a5, Gdi2, Klf13, Oip5, BC061237, Lsg1, Jag1, H2ac7, Ythdf2, Pop4, Polg, Mtg2, Myocos, Dnaaf10, Prpf19, Mapkbp1, Bms1, Hdac3, Gm5797, Tbl3,
Dph1, Hypk, Sae1, Smc2, Ddx52, Ruvbl2, Arnt, Polr2l, Ctr9, Nae1, Gata4, Ldlr, Nup214, Krtap5-3, Nufip1, Hectd1, Slc35a1, Gfm1, Ecd, Eif5, Terf2ip, Ttc4, Nop53, Kntc1, Prpf3,
Srrt, Taf8, Tars1, Lmnb1, Coa7, Acad8, Cdc16, Taf2, Sod1, Nr2c2ap, Speer4a2, Wbp11, Pnkp, Orc6, Smc6, Rpa3, H3c7, Psma5, Med26, Vmn2r35, Zzz3, Rbbp5, Wars2, Atp6v1b2, Mfap1b,
Supt6, H2bc7, Mettl3, Tpi1, Rmp64, Nfe2l2, Ptma, Rbm48, Rrp15, Usp10, Lrrc46, Kat14, Hk2, Ogfod1, Ramacl, Dnajc11, Farsb, Snapc5, Cd164l2, Smg7, Pes1, Caprin1, Dimt1, Cdc73, Ywhae,
Tada3, Ppfia1, Gtf2b, D830030K20Rik, Usb1, H3c3, Psmd4, Gmeb2, Mup16, Ccdc86, Yju2, Zbtb17, Snrpb2, Ciao1, Dph6, H3c8, Hnf1b, Cwc25, Kti12, Dnajc9, Ccnk, Mrpl57, Pwp2, Elmo2, Crnkl1,
Tapt1, Utp20, Gm3604, Ep400, Gpn2, Vmn2r49, Mars2, Slc33a1, Vhl, Rad51, Axin1, Hemk2, 4930555G01Rik, Dclre1b, Mob4, Cops6, Cdca5, Dars1, Nup188, Polr3e, Emg1, Cdca8, Rreb1, Mta2, Drosha,
Nsf, Abt1, Aurka, Polr3k, Alyref, Rmp24, Cinp, Isy1, Mapre1, Rpp25l, Ell, Nup160, Rprd1b, Timm13, Cyfip1, Zfp534, Apc, Smad7, Dhx16, Pold3, Mrpl46, Tubb5, Rpa2, Gm4297, Caml,
Ttc33, Kat6a, Gtpbp4, Mmd, Dnajc24, Wdr36, Csnk2b, Cct4, H2bc13, Wdr24, Gnl3l, Eif2b5, H4c6, Trp53rkb, Pola2, Ppp1r3g, Pdcd5, Timm9, Slc7a6os, Zfp600, Rpl18a, Nup88, Rrp1, Rpl4, Metap1,
Zng1, Acvr1b, Psmg1, Psma7, Dnajc13, Usp14, Ccnq, Rps14, Znhit6, Ipo7, Wdr59, Steep1, Hspa8, Smarca4, Pold1, Cct2, Srp54b, Supt16, Eapp, Rraga, Pus3, Pggt1b, Iws1, Onecut2, Smarcc1,
Fbxo5, Stk40, Ogt, Ddx47, Ssb, Zbtb7a, Oxsm, Pwp1, Hmgb1, Srbd1, Lars2, Cenpc1, Ckap5, Rcc1, Timm29, Tmod3, Naa25, Lsm8, Rpl7, Nop58, Gm14434, Gemin2, Mcm5, Ppil1, Foxa1,
D8Ertd738e, Ddx18, Nsun4, Pabir1, Nol10, Fsaf1, Haus8, 9030624G23Rik, Nrf1, Pdcd2, Wdr4, Pprc1, Cdc5l, Prpf40a, Ercc6l, Lamtor1, Rcl1, Bcl2l11, Cct3, Htatsf1, Ccnb1, Eif2s1, Atp2a2, Txn2, Pdrg1,
Rpl7a, Med1, Mrpl20, Pigw, Prpf4, F8a, Med16, Ddx19a, Ddx11, Tprkb, Mrpl2, Ncbp1, Ppil2, Senp6, H2bc22, Med31, Polr3h, Tfrc, H2ac15, Rac1, Eif3c, Tmem41b, Rpl23a, Gm4724, H4c11,
Det1, Mis18bp1, Uhrf1, Lsm6, Dhx8, Krr1, Ppan, Toe1, Huwe1, Nfyb, H3c2, Spc24, Ssbp1, Rpl21, H4c12, Polr1a, Eif2b2, Polr2c, Rbm47, Get3, Timm50, Psmb6, Cdc7, Pnpt1, Thg1l,
Dnm1l, Rpl39, Med4, Wdr74, Mtch2, Cenpm, Aasdhppt, Dcps, Ercc2, Gpbp1, Smarca5, Larp1, Gm10413, Set, Med30, Slc2a1, Rps19, Ncbp2, Rnaseh2c, Gtf3c1, Cenpp, Cfap20, Ppp4c, Chmp3, Nmd3,
Zbtb8os, Cdk9, Fkbp1a, Prmt5, Atp6v1e1, Haus5, Txnl4b, Fbxw7, Nckap1, Terf1, Rad51c, Prdm10, Eif6, Ndrg3, Phb2, Skic3, Wdr77, Ubc, Mtor, H4c4, Mak16, Med29, Cenpw, Gfm2, Taok1,
Rrs1, Psmb2, Bysl, Ska1, Rfc2, Mettl14, Rps3a1, Lonp1, Psmb1, Banf1, Dcaf13, Ddx59, Dctn6, Polr3d, Fosl1, Ube3d, Rnaseh2b, Nol6, Wrap53, Wdr3, Taf5, Nup93, Mapk14, C1d, Crcp,
Fcf1, Rpl35a, Nf1, Nelfb, Exosc8, Sf3b1, Cct7, Cdin1, Rack1, Trub2, Psma4, Mbtps1, Atp6v1g1, Tbca, Ddx42, Nom1, Rbm22, Osgep, Trmt112, Mybbp1a, Mms19, H4c2, Las1l, Fkbpl, Ddx56,
Igbp1, Wdr75, Pinx1, Elac2, H2ac24, Prmt1, Bop1, Surf6, H2ac8, Rps10, Dkc1, Mrps16, Rpl24, Btaf1, Nop10, Dnm2, Prc1, H2ac6, Rpl17, Gpn1, Polr3f, Atad3a, Hdac1, Pold2, Gtf3c4,
Eef2, Ascc3, Med19, Uba2, Etf1, Tnpo1, Rrm2, Naa20, Sf3b6, Mtpap, Phf5a, Yeats2, Nxt1, Rps21, Brf1, Mup9, Polr3a, Rps27rt, H2ac22, Trrap, Lsm10, Nars2, Gm2897, Rnaseh1, H2ac4,
Hmgcs1, Tfb1m, Rps6, Pafah1b1, Myl12a, Elp2, Mrps34, Utp4, Prpf38a, Med27, Bud23, Aqr, Twnk, Lsm11, Mrpl16, Nop9, Chd8, Mrpl53, H2bc14, Polr2g, Lig3, Ppp1r8, Sf3a1, Fam98b, Cenpa,
Rpl12, Meaf6, Mcts1, Gm5796, Brd4, Mcm2, Polr2k, Ubr5, Rpl9, Nxf1, Brpf1, Med9, Gtf2h5, Ttf2, Pop5, Rnf40, Skic2, Kat5, H3c1, Rplp1, Mecr, Snrpd2, Rrp12, Armc7, Dph5,
Rabggtb, Arglu1, Nudt21, Srfbp1, Copb1, Timeless, Xab2, Sbno1, Vmn1r149, Nop56, Mcm6, Drap1, Mrto4, H4c18, H4c8, Nob1, Mis18a, Naa15, Tpt1, Cops5, Parn, Sox4, Copb2, Gm3500, Nelfcd,
Mims1, Myl6, Mbd2, Exosc9, Elp6, Gm3411, Zpr1, Zbtb24, Esf1, Ciao2b, Dph2, Uba52, Mrgbp, Myc, Med13, Triap1, Metap2, Sf3b4, Sars2, Fdxr, Actl6a, Men1, Med14, Copa, Hnrnpl,
H2bc15, Kars1, Rpl8, Cdc45, Rrm1, Polr1c, Eral1, H2ac23, H2ac13, Dcaf1, Uxt, Tcp1, Rpl37a, Kmt2a, Hbs1l, Exosc10, Ptbp1, H3c15, Ncapg, Myl12b, Rps24, Eif3g, Prpf8, Lztr1, Cwf19l1,
Psmg2, Cop1, Ctu1, Fntb, Psmb3, Hars1, Plk1, Rpl31, Gnl2, Max, Aifm1, Mphosph10, Tamm41, Fbl, Ctu2, Nudcd3, Uba1, Usp7, Eif3a, Med20, Itgb3, Imp4, Rpl36, Gm17019, Exosc1,
Cse1l, Elp1, Snrpd1, Eef1a1, Dr1, Rpl29, Nifk, Gpi1, Wdr43, Phb1, Cul2, Polr2d, Ddx21, Pars2, Rpl7l1, Dnaaf5, Ddx27, Dynlrb1, Rpl13, Heatr1, Eif4a3, Rps12, Ska2, Nutf2, Ppwd1,
Tada2a, Hsd17b10, Mrpl11, Fen1, Pgam1, Actr6, Riok1, Nhp2, Gins2, Rpl28, Foxa2, Polg2, Pak1ip1, Rpl10a, Psmb4, Polr2b, Hspe1, Rsl24d1, Wdr5, Ppa1, Rpl6, Mios, Ldha, Pcna, Ddx55,
Rps16, Pdcd11, Rad50, Polr2i, Trim28, Nsa2, Wdr25, H3c13, Rps11, Utp15, Pabpc1, Rps29, Rpl36a, Rps27a, Rpl11, H2ac11, Rpl10, Rps25, Dot1l, Grwd1, Dis3l, Cct8, Rpl36al, Sf3a2, Med15,
Pkm, Mocs3, Gm5148, Rrp9, Csnk1a1, Rps4x, Mre11a, Lsm2, Rpl15, Dhps, Rps15a, Dph3, Urm1, Sf3b2, Rpl14, Rps3, Elp3, Dis3, Ankrd49, Rpl18, H2bc11, Cmtr1, Eif1ad, Hinfp, Get1,
Rps5, Rpl32, Eif3i, Wdr12, Ccnc, Elp5, Adat3, Med23, Ezh2, Rps17, Yeats4, Rps7, Pawr, Rps27, Pgs1, Slc25a26, Nat10, Myh9, Rps26, H3c6, Itgav, Adat2, Skic8, Psma6, Rps18,
Snrpd3, Dapk3, Snrpf, Rps23, Magoh, Rock2, Vrk1, Eftud2, Rps28, Med24, Dohh, Rps13, Med10, Wdr73, Suz12, Eed, Ggps1, Med12
